Organism: Homo sapiens
Source: Harmonizome dataset LINCS L1000 CMAP Signatures of Differentially Expressed Genes for Small Molecules
Set type: small molecule perturbation
Association: gene-small molecule associations by differential expression of gene following small molecule perturbation
Measurement: gene expression by L1000 assay

Increased expression (39):
1060P11.3, ACTA2, ADIRF, AGR2, ANO1, C7, CFD, COL6A3, CSRP2, CYFIP2, DENND2D, DKK3, DST, EFEMP1, ETV1, FAM171A1, FHL1, FOLR1, FOXF1, GSTP1, IGFBP5, LGR5, LTA4H, LTBP1, MAB21L2,
MT1E, MYH11, MYLK, PLAT, QDPR, RBP1, SCG5, SERPINA3, SLC25A13, SPINK1, SULT1C2, TBX2, TFF1, TMBIM6

Decreased expression (58):
- KRT23 (keratin 23)
- HHEX (hematopoietically expressed homeobox)
- ANXA1 (annexin A1)
- CKLF (chemokine like factor)
- KLF4 (KLF transcription factor 4)
- RAE1 (ribonucleic acid export 1)
- HSPA6 (heat shock protein family A (Hsp70) member 6)
- TFAP2C (transcription factor AP-2 gamma)
- CDKN1A (cyclin dependent kinase inhibitor 1A)
- RRS1 (regulator of ribosome synthesis 1)
- PHLDA2 (pleckstrin homology like domain family A member 2)
- SULF1 (sulfatase 1)
- KRT6B (keratin 6B)
- CCNE2 (cyclin E2)
- CD55 (CD55 molecule (Cromer blood group))
- SCAF8 (SR-related CTD associated factor 8)
- PERP (p53 apoptosis effector related to PMP22)
- CCN2 (cellular communication network factor 2)
- DDX3Y (DEAD-box helicase 3 Y-linked)
- MAT2A (methionine adenosyltransferase 2A)
- AURKA (aurora kinase A)
- AZGP1 (alpha-2-glycoprotein 1, zinc-binding)
- DDIT4 (DNA damage inducible transcript 4)
- CDCA4 (cell division cycle associated 4)
- TIMM9 (translocase of inner mitochondrial membrane 9)
- CREB1 (cAMP responsive element binding protein 1)
- CXCL11 (C-X-C motif chemokine ligand 11)
- CHIC2 (cysteine rich hydrophobic domain 2)
- TXNIP (thioredoxin interacting protein)
- NFIL3 (nuclear factor, interleukin 3 regulated)
- KLF11 (KLF transcription factor 11)
- TBP (TATA-box binding protein)
- EIF5 (eukaryotic translation initiation factor 5)
- ATP1B1 (ATPase Na+/K+ transporting subunit beta 1)
- FLG (filaggrin)
- RNF138 (ring finger protein 138)
- DNAJB1 (DnaJ heat shock protein family (Hsp40) member B1)
- DSP (desmoplakin)
- NET1 (neuroepithelial cell transforming 1)
- NRIP1 (nuclear receptor interacting protein 1)
- GATA2 (GATA binding protein 2)
- SIK1 (salt inducible kinase 1)
- HERPUD1 (homocysteine inducible ER protein with ubiquitin like domain 1)
- CBR3 (carbonyl reductase 3)
- RND3 (Rho family GTPase 3)
- SLC30A1 (solute carrier family 30 member 1)
- H4C3 (H4 clustered histone 3)
- CXCL10 (C-X-C motif chemokine ligand 10)
- KCTD5 (potassium channel tetramerization domain containing 5)
- PELO (pelota mRNA surveillance and ribosome rescue factor)
- CEBPG (CCAAT enhancer binding protein gamma)
- SCYL3 (SCY1 like pseudokinase 3)
- DUSP5 (dual specificity phosphatase 5)
- PMAIP1 (phorbol-12-myristate-13-acetate-induced protein 1)
- CD24 (CD24 molecule)
- CDKN2AIP (CDKN2A interacting protein)
- ASF1A (anti-silencing function 1A histone chaperone)
- CHD7 (chromodomain helicase DNA binding protein 7)

Gene set: BRD-K88573743_A443654_LNCAP_3_h_1.11_um
